Gene list: CPC014 PC3 24H-hy-50878-10.0
Species: Homo sapiens
Database: Enrichr library LINCS L1000 Chem Pert
Set type: genes differentially expressed after treatment with a drug or compound
Resource: https://clue.io/

Up-regulated or higher (62):
AAK1, ANAPC5, ANKRD12, APEH, APMAP, ASB4, ATF1, BMAL1, BRD3OS, CAPN10, CASKIN2, CBLL1, CCDC144A, CCNA2, CCND2, CD40, CD81, CDC14B, CFH, CGGBP1, CLCN7, CLN3, CLN5, COMMD4, CREB1,
CRY2, CTNNAL1, DNAH3, DNTTIP2, DTL, DUSP22, EDA, EFCAB11, EIF1AX, EIF4B, ENTREP3, EP300, EPAS1, ERAP1, ESR1, FBXO9, GPER1, H2BC8, HIC2, HIGD1B, HLA-DRA, HMBS, IGHA1, IL1R2, INPP5B,
KCNK5, LEPR, LRPAP1, LSM14A, MARS1, NOTCH1, NPRL3, PLS1, PPP2R3C, RAD50, SHC1, SMC1A

Down-regulated or lower (13):
- ADCY2 (adenylate cyclase 2)
- ASS1 (argininosuccinate synthase 1)
- STAT5B (signal transducer and activator of transcription 5B)
- ESRRA (estrogen related receptor alpha)
- GP2 (glycoprotein 2)
- FLJ11292
- PTPRC (protein tyrosine phosphatase receptor type C)
- AKT1 (AKT serine/threonine kinase 1)
- C19orf53 (chromosome 19 open reading frame 53)
- JMJD6 (jumonji domain containing 6, arginine demethylase and lysine hydroxylase)
- CDKN2D (cyclin dependent kinase inhibitor 2D)
- GABPB1 (GA binding protein transcription factor subunit beta 1)
- EIF4EBP1 (eukaryotic translation initiation factor 4E binding protein 1)
